Organism: Homo sapiens
Source: Enrichr library LINCS L1000 Chem Pert Consensus Sigs
Set type: genes differentially expressed after treatment with a drug or compound
Resource: https://maayanlab.cloud/sigcom-lincs/#/Download

Up-regulated or higher (247):
KRT1, NAMPT, TMEM134, ANXA10, AK4, COMMD10, SFN, FLG, S100P, ANXA4, SLPI, HEBP2, GINS1, ACTR6, CDO1, SNX10, BLNK, NEBL, CALML3, PLS3, TP63, GPR65, FABP1, MAD2L1, KRT17,
KLRK1, GALNT1, RAD51AP1, HILPDA, ALB, SRD5A1, CLEC2B, SLC1A1, PDE4B, PLSCR4, CXCL14, TNS3, SCGB1D2, DEFA4, DLD, NAP1L3, RAB29, ENTPD1, SCGB2A2, LMO4, CKB, ZNF277, EGLN3, KYAT3, CST7,
SOD2, CLDND1, PEX11A, ANO1, GC, NTRK2, TMEM14A, ENPP4, DCP2, GPM6B, ALG6, HLTF, FEZ1, SCRG1, TOP2A, RGS2, IGFBP4, TCAF1, F2R, STMN2, TF, ABHD17A, PHLDA1, LYPD3, SMCO4,
ENOPH1, PKP1, FUCA1, GZMK, SELE, LY6D, ARG1, OLFM1, HPRT1, GBP2, S100A2, SLC2A1, UGT2B4, CALML5, CLCA2, CXCL5, RNASET2, HAL, S100A7, CROT, PRSS21, GJA1, F12, LAPTM5, RAB25,
SPRR1B, NFE2L3, CEACAM8, CDK1, NUP37, ZNF184, IKZF1, BCL2A1, MRS2, CST6, DSP, SYT1, CYB5R2, APMAP, SPRR1A, MRTFB, SELENOP, MGP, CRYBG1, PEX3, PMP2, MT3, PRSS3, SKAP2, NDRG1,
DUSP22, CAV2, CPOX, PKIG, S100A9, SERPINB9, GPX2, ORM1, WASHC4, DRC9, HSD17B2, ATG5, TRIM29, TUBB4A, TMEM45A, FXYD3, SERPINB5, SAP30, CD69, APOBEC3G, APOB, ADGRG2, CSTA, WWOX, CAV1,
KRT15, KRT16, UGT2B28, HMGN5, STK39, KRT10, S100A8, AKR1B10, IGF2BP3, KRT2, SNAP25, CENPU, PERP, ACKR3, QRSL1, AKR1C3, CYP3A5, APOD, IRF6, PCNA, DSG1, KRT5, IQGAP2, PIR, VSNL1,
SPINK1, PDE6D, BAALC, ETNPPL, HSPA4L, PTPRZ1, COMMD8, S100A12, CYP26B1, SOX10, S100B, ADD3, VAMP1, NKG7, CDK2AP1, GLTP, GCA, CCND2, COG5, LTF, CFD, ACAA1, STEAP1, DHRS2, KRT6A,
COPS7A, HOPX, BCHE, KRT14, DCT, ARHGDIB, RHOB, DMAC2L, TM4SF4, CIAPIN1, NRCAM, PI3, NRN1, KRT13, TYMS, MCM5, HAMP, KRT6B, FAM162A, HPGD, NQO1, PLP1, CAMK2N1, BANK1, ENO2,
NAP1L2, CLEC3B, CX3CR1, TYRP1, ITGB3BP, F13A1, CIB1, CRP, ADA, CIAO3, VCAM1, SERPINB4, CD9, SV2B, BIRC3, ADIRF, FABP7, SORD, MYB, SELENOW, F2RL1, SPINK5

Down-regulated or lower (243):
CKM, REG1A, SMAD7, LRP12, ACP5, LOX, IRX5, JUND, PPP2R3A, POSTN, TIMP3, RSAD2, EIF2S3, SPART, FAP, FAXDC2, TBL1X, SLC22A4, ERBB4, CLIC5, SEMA3C, RYR1, TMSB15A, TRIB3, MSLN,
ST6GALNAC4, FCER1G, CD4, UBE2H, OXA1L, DENND1B, E2F2, MTDH, IDO1, HDLBP, SLC30A1, NR2F2, STC1, CLSTN2, MN1, MEIS2, G0S2, MBOAT7, F3, HNMT, SFRP1, RHOBTB1, DLC1, FIS1, ERBB2,
RASA4, REG1B, CCN2, SLC1A5, TPBG, INHBA, EPHB2, PYGM, CHGB, SLC7A11, IFIT1, CDC42EP3, BEX4, CDH2, CTSZ, HSPA5, PTGS2, KCTD12, EIF3A, PARD3, SUCLG2, OXTR, TCTA, TNNC2, RRAGD,
CASP10, TNNT1, GNAS, SLC34A2, NR3C1, CPVL, SELENBP1, FRZB, ANP32B, MRPS16, APH1A, ZFAND5, DDX10, RTN2, RNASE1, NDNF, VEGFC, SLC7A8, BCAM, DDX21, HLA-DQA1, NFATC1, ANPEP, ACTN2, SOX11,
CEBPB, ABCC4, SIK1, EFEMP1, ID4, CPB1, TNNT3, IFITM1, SCGB1A1, PIGR, DACH1, PDGFC, SPON1, QSOX1, WLS, TNNC1, TIMM9, IER5, MYL1, UTP3, RRS1, TNFRSF17, DNASE1L1, MGLL, SLC7A1,
PLN, CEACAM5, PDZK1IP1, TMEM158, DHCR24, ATP13A1, GAS1, MX1, CNN3, ADA2, AMPD1, DAPK1, NR4A2, STC2, TGFBI, IFI44L, ACVR1, ATP2A2, FILIP1L, P3H2, NRP1, SFRP4, ATXN7, RAB2A, TMEM115,
MUC16, BST2, SPINT1, BASP1, FKBP11, CDCA4, AMOTL2, CHAC1, RFTN1, DNAJB9, CDH11, CELSR1, FGL2, EXPH5, ANOS1, TNNI2, LY6E, UBE3B, HSPA9, TFPI2, MDFIC, HMGCS1, LAMP3, TEX10, STXBP2,
HERPUD1, REG3A, TNNI1, PLXNA2, ZDHHC11, TM7SF2, SIRPA, SVIL, CD1E, FN1, RAPGEF2, OSBPL10, CDR2L, MSRB2, PDZRN3, ARMCX2, IFI44, ITGA6, GAS6, JCHAIN, CUX1, NEDD4L, DEPTOR, CRLF1, CFB,
CREB3L2, FZD2, ACTC1, LDLR, IFRD2, WT1, GPNMB, CD1B, GTF2IRD1, PTP4A3, LPXN, MGAT2, SLC47A1, SGK1, TYROBP, COLEC12, ARMCX1, CYP51A1, FCER1A, PDLIM3, SERPING1, RBP1, RRP12, SCD, TGM2,
IFIT3, TENT5A, TBC1D9, PLAT, FAM117A, LYPD1, PRSS8, ARID4B, MUC2, SRC, KANK1, MOAP1, MINPP1, LDOC1, SLC46A3, SCG5, CSNK1A1, FOLR1

Gene set: STAT-5-INHIBITOR
